# GSE125014 6 V 2 ENZALUTAMIDE HUMAN

Organism: Homo sapiens
Source: Enrichr library RummaGEO DrugPerturbations 2025
Set type: genes differentially expressed after treatment with a drug or compound
Resource: https://rummageo.com/

Up-regulated or higher (1201):
ABCA1, ABCA7, ABCC1, ABCC11, ABCC4, ABCD3, ABHD11, ABHD16A, ABHD3, ABL2, ABTB2, ACADSB, ACO2, ACOT9, ACOX1, ACOX2, ACP2, ACSL3, ACSS2, ACTR2, ACVR2A, ADAM10, ADAM15, ADAM9, ADAR,
ADAT1, ADD1, ADGRG6, ADPRHL1, AFF4, AGFG1, AGL, AGO4, AGPAT3, AIFM1, AJUBA, AKIRIN1, ALAS1, ALDOC, ALG13, ALG14, ALG3, AMFR, AMMECR1L, AMOTL2, ANK3, ANKIB1, ANKLE2, ANKRA2, ANKRD17,
ANKRD28, ANKRD46, ANKRD52, AOC1, AP1G1, AP2A2, AP3M1, AP4E1, AP5M1, APEH, APH1B, API5, APOBR, APP, APPBP2, APPL2, ARAP2, ARF4, ARFGEF2, ARHGAP28, ARHGAP30, ARHGEF12, ARID1A, ARID4B, ARL6IP5,
ARPC2, ARPC3, ARPC5, ARPP19, ARRB1, ASB8, ASCC1, ASCC3, ASH1L, ASXL2, ATAD2, ATG2A, ATG2B, ATG7, ATOSA, ATP13A3, ATP2A2, ATP2B4, ATP2C1, ATP6AP1, ATP6V0A1, ATP6V0C, ATP6V1B2, ATP6V1C1, ATP6V1E1,
ATP6V1G1, ATP6V1H, ATP8B1, ATPAF1, ATRN, ATXN10, AUH, AXIN2, B3GALT9, BABAM2, BAG6, BAZ2B, BCAM, BCL2L13, BCOR, BECN1, BICD1, BIRC6, BLOC1S4, BLOC1S6, BMF, BMP1, BNIP3, BNIP3L, BPIFB1,
BRCA1, BRD2, BRIP1, BRWD1, BTBD1, BZW1, C1GALT1, C1RL, C4A, C4B, C5orf15, C5orf46, C6orf120, C6orf47, C6orf89, CAB39, CALHM1, CALM1, CALM2, CALM3, CALML4, CAMKK2, CAMTA1, CAPN2, CAPRIN2,
CAPZA2, CAPZB, CARNS1, CARS2, CASP3, CASQ1, CBFA2T2, CBX5, CBX8, CCDC127, CCNE1, CCNE2, CCNT1, CCNT2, CD46, CD59, CD68, CD7, CDC123, CDC25A, CDC34, CDC42BPB, CDC42BPG, CDC42SE1, CDC6,
CDK1, CDK13, CDK14, CDK19, CDK2AP1, CDK8, CDK9, CDS2, CDSN, CEND1, CENPQ, CERS2, CERS4, CERT1, CFAP20, CFAP69, CFB, CFL2, CGN, CHCHD1, CHD4, CHD8, CHIC1, CHKB, CHMP2A,
CHMP4B, CHST11, CIAPIN1, CIB1, CIBAR2, CKB, CLASP2, CLDN12, CLIC1, CLIP4, CLMN, CLPX, CLSPN, CLSTN3, CLU, CNOT1, CNOT6, CNOT6L, CNST, COPA, COPS5, COPZ1, COQ10B, CORO1C, CPNE6,
CPT1A, CPT2, CREB5, CRELD1, CRIPT, CRK, CROT, CRYAB, CTBP2, CTNNB1, CTSZ, CXXC5, CYB561D2, CYB5D2, CYB5R1, CYB5R3, CYLD, CYP1A1, CYTH2, DAAM1, DAND5, DAPK2, DAPK3, DAXX, DCAF15,
DCAF6, DCP2, DCTN1, DCUN1D4, DDAH2, DDR2, DDX24, DDX3Y, DENND11, DENND1B, DENND2B, DENND5A, DENND5B, DEPP1, DGCR8, DGKA, DHFR, DHRS1, DHRS3, DHRS7B, DHX9, DICER1, DIDO1, DLAT, DMXL1,
DNAJB1, DNAJB11, DNAJB4, DNAJB5, DNAJB6, DNAJC12, DNAJC14, DNAJC5, DNASE1, DNMBP, DOCK4, DOCK9, DPP8, DRC12, DSTYK, DTL, DTNA, DTNB, DUSP10, DUSP12, DUSP14, DUSP16, DYNC1I2, DYNLL1, DYNLL2,
DYNLRB1, DYNLT1, E2F3, EDRF1, EEFSEC, EEPD1, EFNA3, EFNB1, EGFL7, EGLN1, EHD4, EIF4E2, EIF4G2, ELK4, ELMOD2, ELOF1, EMC3, EMP2, ENDOD1, ENPP5, ENSA, EPB41L4B, EPHA1, EPHB2, EPOR,
EPS8L1, ERBB2, ERCC6L, ERCC6L2, ERLIN2, ERVH48-1, ESCO2, ESRRG, ETAA1, ETF1, ETFA, EWSR1, EXO1, EXOC6B, FADS2, FAM120C, FAM13A, FAM177B, FAM237B, FAM53C, FAM91A1, FANCD2, FBXL17, FBXO10, FBXO2,
FBXO21, FBXO32, FBXO38, FBXW2, FDFT1, FERRY3, FGFRL1, FIGNL1, FKBP3, FNBP1L, FOLR2, FOXJ3, FOXN1, FRAT2, FRMPD1, FSTL1, FUBP1, FUCA1, FYRD1, FZD5, G3BP2, G6PC3, GABARAPL2, GALNT10, GAPDH,
GAPVD1, GCNT1, GDI1, GET3, GGNBP2, GGT6, GINS1, GKN1, GLYATL1, GMNN, GNAS, GNB1, GNG13, GNS, GPAT2, GPBAR1, GPR107, GPR137, GPR137C, GPR63, GPSM3, GRAMD4, GRB10, GRB2, GRB7,
GRHL1, GRIK5, GRK5, GSK3A, GSTCD, GSTZ1, GTF2E1, GTF2E2, GTF2H2C, GTF3C2, GUCD1, GUCY1B1, GYG2, GYS1, H1-2, H1-4, H2AC6, H2BC11, H2BC21, H2BC4, H3-3B, H3C7, H4C15, HACD3, HADHB,
HBP1, HCFC2, HECTD1, HEG1, HERC4, HEXIM1, HGD, HIRIP3, HMGB3, HNRNPH2, HNRNPL, HOMER2, HOXA1, HOXC4, HPX, HRNR, HS6ST2, HSBP1, HSD17B7, HSDL2, HSP90AA1, HSP90B1, HSPA1B, HSPA5, HSPB1,
HSPB8, HYCC2, ID3, IDH3G, IDI1, IER2, IFI6, IFITM2, IFITM3, IFT70A, IFT70B, IGF2, IGF2R, IGFALS, IGIP, IL2RG, IL32, ING4, INPP5A, INSIG1, INSR, INVS, IP6K3, IPO8, IQGAP1,
ISYNA1, ITFG1, ITGB7, ITPR2, ITSN1, IYD, JMJD7, JPT2, JUN, JUP, KANK2, KANSL1, KAT5, KATNAL1, KBTBD3, KBTBD6, KBTBD7, KCNC3, KCNH6, KCNN4, KCTD1, KCTD10, KDELR1, KDM3A, KDM3B,
KDM5A, KDM5B, KHNYN, KIAA0232, KIAA0319L, KIF1B, KIF1C, KIF21B, KIF2A, KIF5C, KLF8, KLHDC3, KLHDC8B, KLHL20, KMT5B, KNTC1, KRT18, KRT19, KRT8, KRT80, KRTAP17-1, LAMB3, LAMC1, LAMTOR1, LAMTOR5,
LAPTM4A, LARP4B, LASP1, LATS2, LCN2, LCOR, LDHA, LDHD, LEMD3, LGALS1, LIMA1, LIMCH1, LIMS1, LIN7A, LINGO1, LMBRD1, LMLN, LMNB2, LRRC10B, LRRC42, LRRC57, LTBP3, LUC7L2, LUZP1, MACF1,
MACROH2A1, MADD, MAGEA3, MAN1A1, MANF, MAP1B, MAP2K4, MAP3K14, MAP3K5, MAPK14, MAPK8IP2, MAPRE1, MARCHF6, MARK2, MARK3, MARVELD2, MASTL, MATN3, MBIP, MBTD1, MBTPS2, MCAM, MCL1, MCM4, MCRS1,
MCTP1, MED17, MED25, MED26, MEF2D, MELK, MEPCE, MFAP1, MFSD6, MGME1, MIB1, MICOS10, MICU1, MIDN, MIEN1, MIER3, MIGA1, MINDY2, MIPEP, MKLN1, MKNK1, MLF2, MLPH, MMP24OS, MOB4,
MORF4L1, MPC2, MPDU1, MPP2, MPV17, MPZL3, MRFAP1L1, MRPL41, MRPL54, MRS2, MRTFB, MT2A, MTCH1, MTF2, MTFR1L, MTMR9, MTOR, MVP, MXD1, MXRA8, MYCBP, MYH10, MYH9, MYL12B, MYL6,
MYLK, MYO1B, MYO1D, MYO5A, MYO6, MYO9A, MYO9B, MYT1, N4BP1, NAA16, NAAA, NAPEPLD, NAPSA, NAV3, NBR1, NCOA3, NCOA7, NCSTN, NDFIP1, NDRG1, NDUFA2, NDUFAF4, NDUFB4, NDUFS1, NDUFS3,
NECAP1, NECTIN2, NEDD4L, NEDD9, NEK9, NEMP1, NF1, NFASC, NFS1, NICN1, NIPAL3, NIPSNAP1, NLGN2, NLRP2, NOTCH2NLC, NPC1, NPC1L1, NPPC, NPR2, NPTN, NRBP1, NUDT16L1, NUDT18, NUDT4, NUDT9,
NUFIP2, NUP153, NUP50, NUP88, NUS1, NXN, OGA, ONECUT2, ORC6, OSBPL2, OSTM1, OTUB1, OTUD4, OTUD5, OTUD7B, OXSR1, P2RY2, PAFAH1B1, PAFAH1B2, PANK2, PBLD, PBXIP1, PCBP4, PCMT1, PCYOX1,
PDHB, PDHX, PDIA3, PDIK1L, PDK3, PEBP1, PEX10, PEX11B, PEX19, PFDN1, PFN1, PGAM4, PGGT1B, PGK1, PGM2, PGM2L1, PGRMC1, PHACTR2, PHAF1, PHF23, PHKG2, PHLPP1, PHTF2, PIAS1, PIAS2,
PIGG, PIGN, PIGS, PIH1D1, PIK3C2A, PIK3C3, PIK3IP1, PIK3R3, PIKFYVE, PINK1, PIP4K2B, PIP4K2C, PIP5K1A, PIP5K1C, PLCB4, PLCD4, PLEKHB1, PLEKHB2, PLEKHH3, PLEKHM3, PLK4, PLPPR2, PMP22, POLK, POLR2A,
POLR2L, POMT1, PPM1B, PPP1CB, PPP1R1B, PPP2CA, PPP2CB, PPP2R1B, PPP2R2D, PPP2R5A, PPP2R5B, PPP3CA, PPP4C, PPP6C, PPP6R2, PRAME, PRDX3, PRKACB, PRKAR1A, PRKCZ, PRKD2, PRKN, PRPF38B, PSEN1, PSMD6,
PSME1, PSME4, PTBP2, PTCD2, PTEN, PTGDS, PTGES2, PTGFRN, PTGS1, PTK2, PTPN21, PTPN3, PTPN6, PTPRA, PTPRH, PUM1, PXDN, QRICH1, RAB10, RAB11A, RAB14, RAB18, RAB1B, RAB2A, RAB3B,
RAB3GAP2, RAB6A, RAB6B, RABL3, RALA, RALGAPB, RALYL, RAMAC, RANBP2, RAP1A, RAPGEF6, RBFOX2, RBKS, RBL1, RBM39, RBM4, RBM5, RBP5, RBPMS, RCE1, RDH11, REEP3, REEP5, RELCH, REPS1,
REPS2, RERE, REXO2, RFX3, RFX5, RHBDF1, RHEB, RHOA, RHOB, RHOV, RHPN2, RIC1, RIC8A, RIMKLA, RIMKLB, RIN2, RIPOR2, RLF, RMDN3, RMI2, RMND5A, RNASE3, RNF11, RNF114, RNF138,
RNF145, RNF167, RNF168, RNF170, RNF19A, RNF5, RNMT, RPS6KB1, RPS6KC1, RRM2, RRN3, RRP36, RSF1, RTN4IP1, RUNDC1, S100A1, S100A14, SACS, SALL2, SAR1A, SAR1B, SARAF, SBDS, SBNO1, SCD,
SCML2, SCRN1, SDHC, SEC22A, SEC23A, SECISBP2L, SECTM1, SELENBP1, SELENOI, SELENOK, SELENOM, SELENOT, SEMA4B, SENP5, SEPTIN2, SERAC1, SERINC1, SERINC3, SERINC5, SERPINA1, SESN3, SETX, SF1, SF3B3, SF3B4,
SFXN1, SFXN3, SHARPIN, SHCBP1, SHKBP1, SIGIRR, SIK2, SIK3, SKI, SLC11A2, SLC12A2, SLC22A17, SLC22A23, SLC22A3, SLC22A5, SLC25A13, SLC25A16, SLC25A20, SLC2A6, SLC30A9, SLC35F5, SLC38A1, SLC38A3, SLC39A9, SLC44A2,
SLC44A4, SLC45A1, SLC4A2, SLC50A1, SLC51A, SLC6A12, SLC6A4, SLC6A8, SLC9A1, SLC9A7, SLC9D1, SMARCA5, SMARCC1, SMARCC2, SMIM13, SMIM14, SMPD1, SNAPIN, SNIP1, SNN, SNRK, SNRPD3, SNRPG, SNRPN, SNX1,
SNX17, SNX4, SOAT2, SOCS5, SON, SORT1, SP2, SPAG9, SPAM1, SPC24, SPCS1, SPG7, SPINT1, SPOCD1, SPOCK2, SPRTN, SPRY4, SPTAN1, SQOR, SRCIN1, SREK1IP1, SRGAP2, SRGAP2C, SRP14, SRP9,
SRSF1, SRSF10, SRSF11, SSBP2, SSBP3, ST3GAL1, ST3GAL5, ST6GALNAC6, STAMBP, STAT1, STEAP1, STEAP2, STIM1, STIP1, STMN4, STMP1, STRADA, STRN3, STS, STX3, STXBP5L, STYX, SUCO, SUDS3, SULT1A1,
SUN1, SUOX, SUPT6H, SUSD2, SUV39H2, SYCP2, SYNGR3, SYNJ1, SYNM, SYNRG, SYT12, SYT7, SYVN1, TAC4, TANC1, TAOK1, TAS1R1, TBC1D23, TBCC, TBK1, TBXA2R, TCFL5, TCIRG1, TCTA, TDG,
TDRD7, TEAD1, TECPR2, TECR, TENT2, TEX19, TEX261, TFRC, TGOLN2, THRAP3, TIGD3, TIMM17B, TIMM8B, TIMP2, TJP3, TLL2, TM7SF2, TM9SF3, TMEM170B, TMEM181, TMEM185A, TMEM205, TMEM245, TMEM248, TMEM41B,
TMEM50B, TMEM59, TMEM63B, TMEM63C, TMEM87A, TMEM9B, TMPRSS6, TMSB4X, TMX2, TNF, TNFRSF12A, TNFSF13, TNNT1, TNRC6A, TNRC6B, TNS2, TOP6BL, TOPORS, TPM1, TRA2B, TRAFD1, TRAPPC1, TRAPPC10, TRAPPC11, TRAPPC14,
TRAPPC3, TRAPPC6B, TRIM23, TRIM38, TRMT1L, TRUB2, TSG101, TSNAX, TSPAN1, TSPAN14, TSPAN3, TSPAN31, TSPAN4, TSPYL1, TSPYL2, TTC19, TTC38, TUBA1A, TUBA4A, TUBB4A, TUBB4B, TUBG1, TUBGCP5, TULP4, TUSC2,
TXNDC16, TXNIP, U2SURP, UAP1, UBA1, UBAP1, UBB, UBE2A, UBE2D3, UBE2L3, UBE3B, UBFD1, UBL5, UBR1, UBR5, UGT2B10, UGT2B11, UGT2B28, UHMK1, UNC13D, UNC50, USP14, USP32, USP37, USP54,
USP9Y, VAMP2, VAPB, VCL, VLDLR, VPS25, VPS45, VPS52, VPS53, VTA1, VTN, VWA7, WAPL, WASHC4, WBP1, WBP4, WDFY3, WDHD1, WDR1, WDR26, WDR33, WDR5B, WEE1, WIPI2, XPO4,
XPR1, XTBD1, XXYLT1, YPEL2, YTHDF2, YWHAE, YWHAG, YWHAQ, YWHAZ, YY1AP1, ZBTB34, ZBTB4, ZBTB7B, ZDHHC3, ZDHHC7, ZFP30, ZFX, ZFYVE1, ZKSCAN1, ZKSCAN2, ZMYM2, ZMYM4, ZMYND8, ZNF134, ZNF136,
ZNF160, ZNF217, ZNF226, ZNF248, ZNF256, ZNF268, ZNF329, ZNF367, ZNF385A, ZNF429, ZNF432, ZNF540, ZNF564, ZNF606, ZNF613, ZNF652, ZNF680, ZNF689, ZNF736, ZNF75A, ZNF790, ZNFX1, ZNRF1, ZRANB1, ZSCAN30,
ZSWIM6

Down-regulated or lower (1524):
AADAT, AARS1, AASS, ABCA12, ABCB6, ABCD1, ABHD14B, ABHD4, ABI3, ABL1, ABLIM1, ABRAXAS1, ACADL, ACOD1, ACOT11, ACP3, ACSL4, ACSM1, ACSM3, ACSS1, ACTA2, ADA, ADAMTS1, ADAMTS7, ADCY1,
ADGRA3, ADGRL2, ADIPOR1, ADM2, ADO, ADRA1A, ADRA2A, AEN, AFAP1, AFAP1L2, AFF3, AGR2, AHCY, AHCYL2, AIDA, AIF1L, AIMP2, AIRIM, AKAP1, AKAP5, AKNA, AKR1A1, ALDH1L1, ALDH1L2, ALDH4A1,
ALDH5A1, ALKBH2, ALOXE3, AMACR, AMER1, AMZ2, ANAPC5, ANG, ANGEL1, ANK2, ANKEF1, ANKMY2, ANKRD10, ANKRD13B, ANO6, ANP32B, AP1B1, AP1M1, APBA1, APCDD1, APEX1, APMAP, APOL2, AREG, ARF1,
ARF3, ARF5, ARHGAP19, ARHGAP26, ARHGAP35, ARHGDIA, ARHGEF25, ARHGEF26, ARHGEF3, ARHGEF5, ARID5A, ARK2C, ARMC6, ARMCX4, ARNT2, ARRB2, ARRDC3, ARSG, ARTN, ASIC1, ASNS, ASPH, ASPNAT, ASPSCR1, ASTN2,
ATF4, ATG13, ATG16L1, ATG4D, ATIC, ATOH7, ATP10A, ATP2C2, ATP5F1B, ATP8B2, ATXN2L, AUTS2, AZGP1, B4GALNT1, BACE2, BAG2, BARD1, BBS2, BCAT1, BCAT2, BCHE, BCL2, BEND7, BHLHA15, BHLHE41,
BIRC5, BKGD, BLOC1S1, BLTP3A, BLVRB, BMAL1, BMAL2, BMP6, BMP7, BOD1, BRD1, BRD3, BRI3BP, BRK1, BRPF3, BSPRY, BTBD2, BTG2, BTN3A1, BTN3A2, BTN3A3, BTRC, BZW2, C11orf24, C11orf71,
C12orf76, C14orf132, C14orf93, C17orf58, C22orf23, C2CD2, C5orf22, C6orf132, C9orf40, CA12, CABIN1, CACNA1D, CACNG4, CADPS2, CALCB, CAMLG, CAMSAP1, CANT1, CAPN5, CARM1, CARS1, CASC3, CASTOR2, CAVIN1, CBX2,
CBX6, CCDC169-SOHLH2, CCDC47, CCDC59, CCDC69, CCDC85C, CCDC88C, CCDC93, CCDC97, CCL3L1, CCNB1IP1, CCNQ, CCP110, CD274, CD55, CD8A, CDC25B, CDC25C, CDC42EP1, CDCA7L, CDHR1, CDIP1, CDK18, CDK20, CDK5R1,
CEBPG, CENPB, CEP164, CEP170B, CEP20, CEP85, CEPT1, CFAP263, CFAP92, CGREF1, CHAC1, CHDH, CHID1, CHMP4C, CHMP7, CHPF, CHRAC1, CHRFAM7A, CHST10, CHST15, CHST3, CIAO1, CILK1, CITED2, CIZ1,
CKAP4, CLASP1, CLBA1, CLIP2, CLPB, CLTA, CMSS1, CMTM4, CNDP2, CNNM4, CNTN5, CNTNAP3, COASY, COL26A1, COL3A1, COL5A2, COLEC12, COLGALT1, COLGALT2, COMMD6, COMMD7, COMTD1, COPS7B, COQ8A, CORO2A,
COX20, COX7A2L, CPNE2, CRACD, CREB3L2, CRISP3, CRLF3, CRTAC1, CRTAP, CRYBG1, CS, CSGALNACT2, CSKMT, CSRP1, CT45A10, CTDSP2, CTDSPL, CTNNBIP1, CTSL, CTTN, CXCL16, CYB561A3, CYB5R5, CYP4F11, CYP4F3,
DBN1, DCAF11, DCAF5, DCHS1, DCP1A, DDB2, DDHD2, DDI2, DDX18, DDX54, DEAF1, DEGS1, DELE1, DERA, DESI2, DGAT2, DGCR6L, DGKD, DGKZ, DHDDS, DHRS7, DIO3, DIS3L, DLGAP3, DLL1,
DLL3, DLST, DMGDH, DNAAF5, DNAJA3, DNAJC10, DNAJC22, DNASE1L3, DNASE2, DNPEP, DOK6, DPAGT1, DPH5, DPY19L1, DPYSL3, DPYSL5, DRAM1, DRAXIN, DSEL, DTD1, DUSP22, DUSP4, DUSP9, DVL3, EAF1,
ECE1, ECSIT, EDA, EDC3, EDEM2, EDF1, EEF1A1, EEF1AKMT2, EEF1AKMT3, EEF1B2, EEF1D, EEF1G, EEF2, EEIG1, EFCC1, EFHD2, EFNA5, EFNB2, EFS, EGF, EGFR, EHF, EI24, EIF1, EIF2D,
EIF2S2, EIF3A, EIF3D, EIF3F, EIF3G, EIF3I, EIF3K, EIF3L, EIF4A1, EIF4A2, EIF4B, EIF4EBP1, EIF4EBP2, ELL3, ELP2, ENHO, ENOPH1, ENPP1, ENTR1, EPB41, EPB41L2, EPG5, EPHA3, EPN2, EPPK1,
ERAL1, ERAP1, ERFE, ERI3, ERLIN1, ERMAP, ERN1, ERP29, ERVMER34-1, ESPN, ESS2, ESYT1, ETHE1, FAHD2A, FAM120A, FAM120B, FAM149A, FAM171A1, FAM174B, FAM219A, FAM219B, FAM221A, FAM234A, FAM3C, FAM78A,
FAM86B1, FAM8A1, FANCE, FANCG, FAU, FAXDC2, FBH1, FBL, FBLIM1, FBXL5, FBXL7, FBXO41, FBXO45, FBXO6, FBXW8, FCHO2, FDXR, FGF21, FGFR2, FHIP2B, FIBIN, FICD, FITM2, FKBP11, FKBP1A,
FLYWCH1, FMNL1, FMNL2, FN1, FNDC10, FOXK1, FOXK2, FOXO3B, FPGS, FRAS1, FRMPD2, FTL, FTSJ1, FURIN, FUT1, FUT3, FXN, FXYD5, FYN, FZD2, FZD4, GAD1, GADD45A, GALNT18, GALNT3,
GALP, GAREM2, GARS1, GATA2, GATAD1, GATC, GATD3, GBA2, GBP2, GCHFR, GCLC, GDNF, GDPD1, GFOD1, GGCT, GIMAP2, GIT1, GLIPR2, GLMP, GLS2, GLUL, GMCL1, GMDS, GNA11, GNAI2,
GNAQ, GNB4, GNG7, GNMT, GNPDA1, GNPTAB, GOLIM4, GOLM1, GOLT1A, GOSR2, GPAT4, GPD1L, GPD2, GPR137B, GPR158, GPR37, GPRC5B, GPRIN2, GPSM1, GPT2, GPX8, GRAMD1A, GREB1, GRID1, GRK2,
GRK3, GRN, GSDME, GSR, GSTA1, GSTK1, GTF2IRD1, GTF3A, GTF3C1, GUSB, GVQW3, GXYLT2, H2AC25, H2AZ1, H2BC13, H6PD, HACE1, HAUS4, HDAC7, HDHD5, HEATR6, HEBP1, HEPH, HERPUD1, HES6,
HES7, HINT1, HLA-DRA, HLA-E, HLA-F, HLF, HMG20A, HMGB2, HMGCS2, HMGN4, HMGXB3, HNRNPA0, HNRNPA1, HOXA10, HOXA11, HOXB9, HPCAL4, HPN, HPS4, HS1BP3, HS3ST1, HS3ST3B1, HSF1, HSPA9, HSPD1,
HTRA1, HYAL3, HYCC1, HYOU1, IARS1, ICA1, ICOSLG, IDH1, IFRD2, IGBP1, IGDCC3, IGF1R, IGFBP3, IGSF5, IGSF9, IKZF3, IL15RA, IL17RD, IL1RN, IMPA2, IMPACT, IMPDH1, IMPDH2, INF2, INHBE,
INPP4B, INPP5J, INTS10, INTS2, IPO4, IPO5, IQCE, IRAK1, IRX4, ISG20L2, ITGA6, ITGB1, ITPKB, ITPRID2, IVNS1ABP, JAG1, JAM3, JCAD, JOSD1, JPH1, KANSL3, KARS1, KATNB1, KBTBD11, KCNAB2,
KCNH8, KCNMA1, KCNQ4, KCTD15, KCTD5, KIAA0040, KIAA0513, KIAA1191, KIAA1549, KIF17, KIF1A, KIF2C, KIFBP, KLF12, KLF13, KLF15, KLF16, KLHL21, KLHL23, KLHL35, KLHL8, KLK2, KLK4, KLKB1, KMT5A,
LAD1, LAMB1, LARP1, LARS2, LENG9, LETMD1, LGI2, LIF, LIFR, LIMD1, LIMK1, LIN7C, LMNB1, LMNB2, LMO4, LONP1, LPO, LRATD2, LRIG3, LRP8, LRRC20, LRRC75A, LSM10, LTA4H, LTF,
LTN1, LYAR, LYPLA1, MAD2L2, MAFB, MAGI1, MALL, MAML1, MANBA, MAOA, MAP3K10, MAP3K21, MAP4, MAP7D3, MAPK13, MAPK6, MAPKBP1, MARCHF8, MARS1, MARVELD1, MAST3, MAT1A, MBNL1, MCAT, MCCC2,
MCM9, MCOLN2, MCTP2, MEAK7, MED19, MED20, MED22, MED8, MELTF, MESP2, MEST, METAP1, METTL8, MEX3A, MGAT5, MGLL, MIA3, MICAL1, MICALL1, MID1IP1, MIF4GD, MIIP, MIOS, MIS12, MIURF,
MKRN1, MLEC, MLH3, MLST8, MLXIP, MMP11, MMP12, MMP16, MMS19, MOCOS, MOCS1, MOGS, MON1B, MORN4, MPHOSPH6, MPP7, MPZL2, MRAS, MRM1, MRPL11, MRPL17, MRPL30, MRPL38, MRPL4, MRPL9,
MRPS2, MRPS27, MSI1, MTA1, MTARC1, MTHFD1L, MTHFD2, MTMR1, MTMR12, MTURN, MUS81, MUSK, MVB12B, MXD4, MYBBP1A, MYC, MYO10, MYO19, MYORG, MYRF, MYRIP, NAA10, NAA15, NAALADL2, NAGA,
NALF2, NAP1L1, NAT9, NATD1, NCAPD2, NCKAP5L, NCOA1, NCOA4, NCOA6, NCOR2, NCR3LG1, NCS1, NDOR1, NDUFB9, NEFL, NEO1, NETO1, NETO2, NEU3, NEURL1B, NF2, NFE2L3, NGLY1, NHEJ1, NHSL1,
NIBAN1, NIP7, NKAIN3, NKAPD1, NKX3-1, NLE1, NLGN1, NLN, NLRC5, NME2, NMU, NOA1, NOAZFP, NOB1, NOC3L, NOD1, NOD2, NOLC1, NOM1, NOMO1, NONO, NOP14, NOP53, NOPCHAP1, NOSTRIN,
NOX5, NPAS2, NPC2, NPM1, NPM3, NPRL3, NPTXR, NQO2, NR2F1, NREP, NSD1, NSD2, NSG1, NSMF, NSUN4, NT5M, NUCB2, NUDCD3, NUDT11, NUDT16, NUDT2, NUDT21, NUDT22, NUDT3, NUP210,
NUP37, NUPR1, NVL, NXF2, NXT1, OCRL, ODF2, OLFM2, OLFML2A, OPRK1, OPTN, OR51B5, OSBPL1A, OSBPL5, OSGIN1, OSMR, OSTC, OTUB2, OTULIN, OTULINL, P3H1, P4HB, PABPC1, PABPC4, PACS2,
PAICS, PAK4, PANK1, PAQR8, PARK7, PARP16, PARVB, PAX9, PCBD1, PCDH9, PCDHGA9, PCDHGB5, PCDHGC3, PCK2, PCLO, PDE2A, PDE6B, PDGFRL, PDIA5, PDLIM1, PDP2, PDPR, PDSS2, PDZRN3, PEF1,
PELP1, PEMT, PER2, PER3, PEX26, PGAM5, PGAP3, PGM3, PHB2, PHC1, PHC2, PHETA1, PHF7, PHF8, PHGDH, PHKA1, PHLDA3, PI4KB, PIK3R6, PIP5KL1, PIR, PITPNA, PITX1, PKIG, PKP2,
PLA2G4A, PLA2G7, PLCH1, PLEKHA1, PLIN4, PLK2, PLK3, PLOD1, PLPP1, PMAIP1, PMEPA1, PML, PNMA2, PNMA3, PNPO, PODXL, POFUT1, POGLUT2, POLE, POLE4, POLL, POLR1A, POLR1D, POLR1E, POLR1H,
POLR2G, POLR3D, POM121, POM121C, POMGNT1, POMGNT2, POPDC1, POU5F1B, PPARD, PPIB, PPIH, PPM1F, PPM1H, PPM1M, PPP1R14C, PPP1R3D, PPP2R2C, PPP6R1, PPRC1, PPT1, PQBP1, PRAC1, PRAMEF7, PRCC, PREB,
PRICKLE3, PRKAR1B, PRKCSH, PRKRA, PRKX, PRNP, PROCR, PRPF40B, PRPS2, PRPSAP1, PRR3, PRR36, PRRC2B, PRSS2, PRSS23, PRSS58, PRTG, PRXL2B, PSAT1, PSD4, PSPH, PTDSS1, PTMA, PTMS, PTPN11,
PTPN14, PTPN23, PTPRB, PTTG1IP, PYCR1, PYGL, QARS1, QSOX2, RAB27A, RAB3IL1, RAB5B, RAB7A, RAB7B, RABGGTB, RACK1, RAD23A, RAD51D, RAI14, RALY, RANBP10, RANGRF, RAP1GAP2, RAP2A, RAPGEF1, RARB,
RASA3, RASEF, RAVER2, RBL2, RBM15B, RBM38, RBM43, RCBTB1, RCC1, RCC2, RCN1, RCN3, RELB, REPS1, RETREG3, RETSAT, REXO2, RFFL, RFLNB, RGS14, RGS17, RHBDD1, RHOBTB3, RIMS1, RIMS4,
RIOX2, RIPK2, RIPOR1, RMND5B, RNASET2, RNF130, RNF14, RNF144A, RNF144B, RNF187, RNF24, RNF31, RNF41, RNF43, RNF44, RNFT2, RNPEPL1, RNPS1, RPAIN, RPF1, RPIA, RPL10A, RPL11, RPL12, RPL13A,
RPL14, RPL15, RPL17-C18orf32, RPL18A, RPL19, RPL21, RPL22L1, RPL23, RPL26, RPL27A, RPL28, RPL29, RPL3, RPL30, RPL31, RPL32, RPL34, RPL35, RPL36A, RPL37, RPL37A, RPL4, RPL5, RPL6, RPL7,
RPL7A, RPL8, RPLP0, RPLP1, RPS10, RPS10-NUDT3, RPS12, RPS13, RPS15A, RPS16, RPS17, RPS18, RPS19, RPS2, RPS20, RPS21, RPS23, RPS25, RPS27, RPS27A, RPS3, RPS3A, RPS4X, RPS4Y1, RPS5,
RPS6, RPS6KA2, RPS7, RPS8, RPS9, RPSA, RPUSD3, RPUSD4, RRM2B, RRP7A, RRP9, RRS1, RSAD1, RSL1D1, RSL24D1, RSU1, RTN4R, RUFY1, RUNX2, S100A11, S100P, SACK1F, SACK1G, SACK1H, SALL4,
SAPCD2, SARM1, SARS1, SAYSD1, SBK1, SCAMP3, SCARB1, SCD5, SCMH1, SCN4B, SCO1, SCPEP1, SDC2, SDC3, SDCBP2, SDK1, SEC11C, SEC14L2, SEC14L3, SEC24D, SEC61A1, SEH1L, SEL1L, SEL1L3, SELENON,
SEMA3C, SEMA4A, SEMA6B, SEMA6C, SEPTIN10, SEPTIN11, SEPTIN3, SEPTIN4, SEPTIN8, SERPINB5, SERPINB6, SERPINH1, SERPINI1, SESN1, SESN2, SFSWAP, SFTPA2, SFXN4, SGPL1, SH2B2, SH3BGRL3, SH3BP2, SH3GL1, SH3GLB2, SH3PXD2A,
SH3PXD2B, SHMT2, SHROOM1, SIDT1, SIPA1L3, SIX1, SLC16A1, SLC16A2, SLC18B1, SLC1A4, SLC1A5, SLC25A15, SLC25A22, SLC25A23, SLC25A3, SLC25A32, SLC25A43, SLC25A5, SLC25A6, SLC29A2, SLC2A4, SLC33A1, SLC35D4, SLC35F2, SLC35G1,
SLC36A1, SLC39A11, SLC39A3, SLC39A8, SLC3A2, SLC43A1, SLC44A1, SLC45A3, SLC4A10, SLC4A4, SLC5A6, SLC6A9, SLC7A1, SLC7A11, SLC7A2, SLC7A5, SLC7A6OS, SLC9B2, SLCO4A1, SLCO5A1, SLIT3, SLITRK3, SLPI, SLX4, SMAGP,
SMARCA4, SMARCD1, SMCO4, SMCR8, SMG5, SMKR1, SMPD2, SMPD4, SNAP23, SND1, SNX27, SNX6, SOCS2, SOCS4, SOD2, SORD, SP6, SPATA18, SPIN3, SPRING1, SPRY2, SPRYD3, SPTBN2, SPTLC2, SREBF2,
SRF, SRMS, SRPRB, SRPX, SRSF4, SSH3, SSR2, SSR3, SSRP1, ST3GAL3, ST6GAL1, ST6GALNAC1, ST6GALNAC4, ST8SIA4, STAP2, STARD3, STARD7, STAT3, STAT5A, STAT5B, STC2, STEAP3, STK24, STK33, STK35,
STK40, STON2, STX12, STXBP6, SULT2B1, SURF4, SYNE3, SYNPO, SYT4, SYTL1, SYTL2, SZRD1, TAB1, TACC1, TACC2, TACR1, TACSTD2, TADA2B, TADA3, TAF1D, TAF4B, TAFA2, TAFA4, TALDO1, TARBP1,
TARS1, TBC1D1, TBC1D16, TBC1D25, TBC1D2B, TBC1D5, TBL3, TCAF1, TCOF1, TCP11L1, TDRKH, TEAD4, TEF, TERF2IP, TES, TESK2, TEX264, TFPI, TGFA, TGFBR3, TGFBRAP1, THEM5, THEM6, THG1L, THNSL2,
THSD7B, TIMM10, TIMM44, TK2, TKT, TLCD3A, TLCD5, TLL1, TLR3, TM7SF3, TMBIM1, TMCC2, TMED3, TMED7, TMED8, TMEFF2, TMEM106C, TMEM120B, TMEM123, TMEM150C, TMEM154, TMEM179B, TMEM184B, TMEM185B, TMEM201,
TMEM231, TMEM268, TMEM37, TMEM42, TMEM52, TMEM53, TMEM87B, TMEM94, TMPRSS2, TMT1A, TMTC1, TNFAIP1, TNFAIP8, TNFRSF10B, TNIP1, TOLLIP, TOM1L1, TOMM20, TOP1MT, TOR3A, TOX3, TOX4, TP53BP2, TP53I11, TP53I3,
TPD52L1, TPM4, TPPP, TRAF3, TRAF3IP2, TRAF7, TRAPPC2, TRIB3, TRIM14, TRIM25, TRIM27, TRIM29, TRIM36, TRIM37, TRIM44, TRIM68, TRIM7, TRMT61A, TRPV6, TSC22D3, TSPAN17, TSPAN2, TSPAN33, TSPAN7, TSPOAP1,
TSPYL4, TSR3, TTC21B, TTC23, TTC39B, TTC6, TTC7B, TTL, TTLL4, TTPA, TTYH3, TUB, TUBE1, TWF2, TXLNA, TXNDC11, TXNRD1, TYRO3, UAP1L1, UBAC2, UBE2D4, UBE2G2, UBE2L6, UBE2O, UBE2Z,
UBIAD1, UBN1, UBN2, UBQLN4, UCK2, UGT2B17, UIMC1, ULBP1, ULBP3, UNC45A, UNC5C, UNG, UPF3A, URB1, USP13, USP18, USP22, USP40, UTP14A, UTRN, UXS1, UXT, VANGL2, VASH1, VGLL4,
VIM, VMA22, VOPP1, VPS26B, VPS37B, VPS37C, VPS39, VSIG2, VWA2, VWDE, WARS1, WASF3, WDFY2, WDR13, WDR36, WDR41, WDR48, WDR55, WDR6, WDTC1, WNT10A, WNT10B, WNT5A, WWOX, XBP1,
XIRP2, XPC, XPO5, XYLB, YARS1, YBX3, YPEL1, ZBED3, ZBED4, ZBED8, ZBTB12, ZBTB25, ZBTB39, ZBTB43, ZBTB47, ZC3HAV1L, ZCCHC24, ZDHHC16, ZDHHC23, ZDHHC8, ZFAND1, ZFP69B, ZG16B, ZHX3, ZNF202,
ZNF275, ZNF32, ZNF385B, ZNF423, ZNF496, ZNF511, ZNF512B, ZNF516, ZNF532, ZNF558, ZNF581, ZNF598, ZNF629, ZNF664, ZNF699, ZNF70, ZNF704, ZNF711, ZNF74, ZNHIT3, ZP3, ZPR1, ZW10, ZXDC

Study: GSE125014
